# Benproperine (phosphate)_H4

Organism: Homo sapiens
Source: Harmonizome dataset Tahoe Therapeutics Tahoe 100M Perturbation Atlas
Set type: drug perturbation
Association: gene-drug perturbation associations by differential expression of gene following drug perturbation
Measurement: gene expression by RNA-seq

Benproperine (phosphate) perturbation in H4 cell line (Tahoe Therapeutics)

Increased expression (100):
- FNDC3B (fibronectin type III domain containing 3B)
- CXCL8 (C-X-C motif chemokine ligand 8)
- RTN4 (reticulon 4)
- NAMPT (nicotinamide phosphoribosyltransferase)
- COL6A3 (collagen type VI alpha 3 chain)
- CADM1 (cell adhesion molecule 1)
- DGKD (diacylglycerol kinase delta)
- GARS1 (glycyl-tRNA synthetase 1)
- TXNRD1 (thioredoxin reductase 1)
- EGFR (epidermal growth factor receptor)
- ZFAND3 (zinc finger AN1-type containing 3)
- LRRC49 (leucine rich repeat containing 49)
- TRIO (trio Rho guanine nucleotide exchange factor)
- ATXN1 (ataxin 1)
- AHNAK (AHNAK nucleoprotein)
- ATP13A3 (ATPase 13A3)
- IL6ST (interleukin 6 cytokine family signal transducer)
- ANKRD11 (ankyrin repeat domain 11)
- CD44 (CD44 molecule (IN blood group))
- MAP1B (microtubule associated protein 1B)
- USP47 (ubiquitin specific peptidase 47)
- SBF2 (SET binding factor 2)
- ANKRD17 (ankyrin repeat domain 17)
- GLIS3 (GLIS family zinc finger 3)
- TNS3 (tensin 3)
- PABPC1 (poly(A) binding protein cytoplasmic 1)
- MSN (moesin)
- EXT1 (exostosin glycosyltransferase 1)
- ACTR3 (actin related protein 3)
- HSP90AB1 (heat shock protein 90 alpha family class B member 1)
- SMAD3 (SMAD family member 3)
- TPM4 (tropomyosin 4)
- COG5 (component of oligomeric golgi complex 5)
- ERRFI1 (ERBB receptor feedback inhibitor 1)
- YWHAZ (tyrosine 3-monooxygenase/tryptophan 5-monooxygenase activation protein zeta)
- NR3C1 (nuclear receptor subfamily 3 group C member 1)
- LPP (LIM domain containing preferred translocation partner in lipoma)
- SLC7A11 (solute carrier family 7 member 11)
- ELL2 (elongation factor for RNA polymerase II 2)
- KLF7 (KLF transcription factor 7)
- RBPJ (recombination signal binding protein for immunoglobulin kappa J region)
- MICAL2 (microtubule associated monooxygenase, calponin and LIM domain containing 2)
- PALM2AKAP2 (PALM2 and AKAP2 fusion)
- PPFIBP1 (PPFIB scaffold protein 1)
- MED13L (mediator complex subunit 13L)
- NIPBL (NIPBL cohesin loading factor)
- MAP4K4 (mitogen-activated protein kinase kinase kinase kinase 4)
- PPP1R12A (protein phosphatase 1 regulatory subunit 12A)
- ABCA1 (ATP binding cassette subfamily A member 1)
- SOD2 (superoxide dismutase 2)
- KPNA4 (karyopherin subunit alpha 4)
- AKAP12 (A-kinase anchoring protein 12)
- MAP4 (microtubule associated protein 4)
- SMURF1 (SMAD specific E3 ubiquitin protein ligase 1)
- HIF1A (hypoxia inducible factor 1 subunit alpha)
- KCNMA1 (potassium calcium-activated channel subfamily M alpha 1)
- TOP1 (DNA topoisomerase I)
- HIPK2 (homeodomain interacting protein kinase 2)
- BIRC6 (baculoviral IAP repeat containing 6)
- TNPO1 (transportin 1)
- AKT3 (AKT serine/threonine kinase 3)
- MYH9 (myosin heavy chain 9)
- CALD1 (caldesmon 1)
- MYO10 (myosin X)
- MEF2A (myocyte enhancer factor 2A)
- PTPN12 (protein tyrosine phosphatase non-receptor type 12)
- JMJD1C (jumonji domain containing 1C)
- HSPA9 (heat shock protein family A (Hsp70) member 9)
- WWTR1 (WW domain containing transcription regulator 1)
- ADAM9 (ADAM metallopeptidase domain 9)
- NFE2L2 (NFE2 like bZIP transcription factor 2)
- AHR (aryl hydrocarbon receptor)
- BPTF (bromodomain PHD finger transcription factor)
- ITGB1 (integrin subunit beta 1)
- ETS1 (ETS proto-oncogene 1, transcription factor)
- TJP1 (tight junction protein 1)
- PARVA (parvin alpha)
- LCOR (ligand dependent nuclear receptor corepressor)
- UBR5 (ubiquitin protein ligase E3 component n-recognin 5)
- NKTR (natural killer cell triggering receptor)
- PTPN13 (protein tyrosine phosphatase non-receptor type 13)
- PSMD14 (proteasome 26S subunit, non-ATPase 14)
- NFAT5 (nuclear factor of activated T cells 5)
- TPM3 (tropomyosin 3)
- SPRED2 (sprouty related EVH1 domain containing 2)
- ADAM17 (ADAM metallopeptidase domain 17)
- INHBA (inhibin subunit beta A)
- MAML2 (mastermind like transcriptional coactivator 2)
- ACTR2 (actin related protein 2)
- SLC38A2 (solute carrier family 38 member 2)
- CDC42BPA (CDC42 binding protein kinase alpha)
- FBXW7 (F-box and WD repeat domain containing 7)
- USP15 (ubiquitin specific peptidase 15)
- VPS13B (vacuolar protein sorting 13 homolog B)
- TAX1BP1 (Tax1 binding protein 1)
- TRIP12 (thyroid hormone receptor interactor 12)
- MED13 (mediator complex subunit 13)
- BRD4 (bromodomain containing 4)
- SIPA1L1 (signal induced proliferation associated 1 like 1)
- IGF2BP2 (insulin like growth factor 2 mRNA binding protein 2)

Decreased expression (100):
VIM, ZC3HAV1, TMSB10, IGFBP3, FTL, NDRG1, MT2A, GAPDH, HSP90B1, GRB10, RPS19, HILPDA, FN1, IFIT2, SQSTM1, RPLP2, RPL35A, MDM2, RPL37A, RPLP1, FAM13A, RPS8, B2M, P4HB, NOP58,
DDX60, RPL27A, TGFBI, KCNQ5, BNIP3L, IFIT3, RPS13, LOC112694756, LDHA, RPS12, DST, GBE1, ZNF395, LMNA, SEC61G, PTPRD, DTNA, LRRC23, RSAD2, PTMA, RPL31, RPL37, RPL11, TIMP3, RPS16,
TPT1, HLA-A, ASPH, MMP12, RPS5, BZW2, RIGI, RPS27A, GNPDA1, IGFBP5, RPL36, PDE4D, HLA-B, RPL7A, INTS6, INSIG2, GLRX, RPL28, ERO1A, RPL19, CALM1, RPL7, FAM162A, RPL12, LMAN1,
DDIT4, ZBTB20, RPS23, NABP1, OXR1, TPI1, PLOD2, RUNX1, GLCCI1, RPL9, KDM3B, COPA, SRP54, PFKFB4, SFXN1, FUS, RPS6, UBAP2, RPLP0, HYCC1, SMC4, ITGB3BP, BACE2, TAF1D, ZNF804A
